# Regulation of LDL uptake in Hep-G2, lipoprotein-rich culture conditions

Organism: Homo sapiens
Source: BioGRID ORCS
Library: CRISPRn targeted library (Ginsburg, 2021) (CRISPRn, knockout, Cas9)
Format: Pool, phenotype screen
Genes scored: 1748
Analysis: MaGeCK
Hit criterion: Score.2 (FDR) < 0.05 OR Score.4 (FDR) < 0.05
Study: Emmer BT (2021), PMID 33513160

KO of genes with significant negative score cause decreased LDL accumulation, KO of genes with a significant positive score cause increased LDL accumulation in LDL rich culture conditions

Hits (12):
- SCAP (SREBF chaperone): MAGeCK neg score 3.05e-21
- LDLR (low density lipoprotein receptor): MAGeCK neg score 6.72e-14
- MBTPS2 (membrane bound transcription factor peptidase, site 2): MAGeCK neg score 2.29e-12
- MBTPS1 (membrane bound transcription factor peptidase, site 1): MAGeCK neg score 4.48e-12
- DYRK1A (dual specificity tyrosine phosphorylation regulated kinase 1A): MAGeCK neg score 8.07e-08
- ATXN7L3 (ataxin 7 like 3): MAGeCK neg score 2.67e-07
- DPAGT1 (dolichyl-phosphate N-acetylglucosaminephosphotransferase 1): MAGeCK neg score 3.49e-06
- SLC35B2 (solute carrier family 35 member B2): MAGeCK neg score 8.37e-06
- DHDDS (dehydrodolichyl diphosphate synthase subunit): MAGeCK neg score 9.32e-06
- MIR6886 (microRNA 6886): MAGeCK neg score 1.49e-05
- PRPF38B (pre-mRNA processing factor 38B): MAGeCK neg score 0.862
- MYLIP (myosin regulatory light chain interacting protein): MAGeCK neg score 1

Cells: Hep-G2 (Hepatoma Cell Line)
Setup: Timecourse, 14 Days, lipoprotein-rich culture conditions
Phenotype: protein/peptide accumulation
